Gene set: CPC009 HT29 6H-BRD-K19724398-10.0
Species: Homo sapiens
Database: Enrichr library LINCS L1000 Chem Pert
Set type: genes differentially expressed after treatment with a drug or compound
Resource: https://clue.io/

Up-regulated or higher (45):
- ADAM17 (ADAM metallopeptidase domain 17)
- AKAP13 (A-kinase anchoring protein 13)
- ARHGAP33 (Rho GTPase activating protein 33)
- ATRAID (all-trans retinoic acid induced differentiation factor)
- ATXN2L (ataxin 2 like)
- BNIP3 (BCL2 interacting protein 3)
- BTD (biotinidase)
- BTF3P11 (basic transcription factor 3 pseudogene 11)
- C1QBP (complement C1q binding protein)
- CCDC59 (coiled-coil domain containing 59)
- CCL4 (C-C motif chemokine ligand 4)
- CDC14A (cell division cycle 14A)
- CELSR3 (cadherin EGF LAG seven-pass G-type receptor 3)
- CEP76 (centrosomal protein 76)
- COL2A1 (collagen type II alpha 1 chain)
- COMMD8 (COMM domain containing 8)
- COPZ1 (coat protein complex I subunit zeta 1)
- CPNE6 (copine 6)
- DAP (death associated protein)
- EIF5A (eukaryotic translation initiation factor 5A)
- ETHE1 (ETHE1 persulfide dioxygenase)
- FAM168A (family with sequence similarity 168 member A)
- GATA3 (GATA binding protein 3)
- GTF2E2 (general transcription factor IIE subunit 2)
- HBB (hemoglobin subunit beta)
- HEMK1 (HemK methyltransferase 1, mitochondrial release factors N(5)-glutamine)
- HSPA1L (heat shock protein family A (Hsp70) member 1 like)
- ID4 (inhibitor of DNA binding 4)
- IFNGR1 (interferon gamma receptor 1)
- KLHL26 (kelch like family member 26)
- LAMP2 (lysosome associated membrane protein 2)
- LASP1 (LIM and SH3 protein 1)
- MDN1 (midasin AAA ATPase 1)
- NOTCH1 (notch receptor 1)
- NPY (neuropeptide Y)
- OXA1L (OXA1L mitochondrial inner membrane insertase)
- PHGDH (phosphoglycerate dehydrogenase)
- PRCP (prolylcarboxypeptidase)
- RFC5 (replication factor C subunit 5)
- STX1A (syntaxin 1A)
- SUV39H1 (SUV39H1 histone lysine methyltransferase)
- TALDO1 (transaldolase 1)
- TANC2 (tetratricopeptide repeat, ankyrin repeat and coiled-coil containing 2)
- TMEM97 (transmembrane protein 97)
- TSPAN6 (tetraspanin 6)

Down-regulated or lower (56):
APC PTK2B EIF3M DHRS2 PUM2 NOS3 BCR DPF2 ZNF586 CERS4 MTCL1 ABCC2 RGS5 CROCC HDC ARPP19 RREB1 COL8A1 CLCNKB JADE2 PLXNA1 CLN5 ATP2C1 SOX11 EHMT1
DUSP3 STAT5B ACTL7A CRYZ ITFG2 RALA SMNDC1 ATP6V0C AKAP1 CCL5 WNT7A USP14 NPEPL1 ARHGAP25 REEP5 IGFBP1 TBC1D16 KCNA2 KAZN ATXN7L1 DR1 PSMD10 AP1M2 RFX5 HNRNPH2
TCERG1 WSB2 OXCT1 BMP15 EDA2R NRG1
